Gene list: solasodine-3924
Species: Homo sapiens
Database: Harmonizome dataset CMAP Signatures of Differentially Expressed Genes for Small Molecules
Set type: small molecule perturbation
Association: gene-small molecule associations by differential expression of gene following small molecule perturbation
Measurement: gene expression by microarray

Increased expression (97):
MYL4, STOML1, HDAC7, AHNAK, ERCC2, CYP2B7P, LIME1, TRH, RORC, CDC25C, LCOR, CD6, KLK8, GRM1, TBCD, SSX1, OBSCN, CFAP410, COL1A1, LAMC3, IL25, CREB3L1, PDGFC, GCNT4, ZNF3,
LY86, ANK1, CYP2C9, KHK, FLOT1, DGCR8, LYVE1, IGSF6, LGALS8, GARNL3, NPPA, TRIM29, RPL23AP53, COL3A1, TBC1D2, ELN, FCGR2C, GSTP1, LLGL1, NEDD4L, SLC49A3, NTRK3, SFTPB, SPN, SYCP1,
CPEB1, RSPH14, FHL1, FCGR2B, GRIP2, PTGS1, ST7L, MAL, KIF25, TBKBP1, LLPH, PRDM12, TMEM40, COLEC12, ASIC2, NXF2, LRP4, MYOC, RECQL5, GP2, CHRNA3, TRAPPC9, ENTPD3, IGLJ3, MED25,
CTRC, UBE2NL, FGF16, EXTL1, RUBCNL, CCL7, NR1I3, RUNX1, RHAG, ZNF175, EPS8L3, PQBP1, ULK4, POU3F4, THAP3, GABRA5, PPARD, CYP2W1, ARHGAP1, MAP2K7, CDSN, FRMD8

Decreased expression (100):
- CDKN2D (cyclin dependent kinase inhibitor 2D)
- ADTRP (androgen dependent TFPI regulating protein)
- ZNF134 (zinc finger protein 134)
- TNFRSF8 (TNF receptor superfamily member 8)
- H1-3 (H1.3 linker histone, cluster member)
- LRRC61 (leucine rich repeat containing 61)
- CDHR2 (cadherin related family member 2)
- ITIH2 (inter-alpha-trypsin inhibitor heavy chain 2)
- CLBA1 (clathrin binding box of aftiphilin containing 1)
- CD34 (CD34 molecule)
- SLN (sarcolipin)
- TLN1 (talin 1)
- CIDEB (cell death inducing DFFA like effector b)
- ACTL8 (actin like 8)
- YJU2 (YJU2 splicing factor homolog)
- RHPN1-AS1 (RHPN1 antisense RNA 1)
- TFAP4 (transcription factor AP-4)
- LTBP2 (latent transforming growth factor beta binding protein 2)
- PITPNM1 (phosphatidylinositol transfer protein membrane associated 1)
- DNMT3A (DNA methyltransferase 3 alpha)
- GK3 (glycerol kinase 3)
- GASK1B (golgi associated kinase 1B)
- FLJ22184
- FBXW7 (F-box and WD repeat domain containing 7)
- CSF1R (colony stimulating factor 1 receptor)
- CLIP4 (CAP-Gly domain containing linker protein family member 4)
- CNTN1 (contactin 1)
- ZSWIM1 (zinc finger SWIM-type containing 1)
- PCDHA6 (protocadherin alpha 6)
- LZTS3 (leucine zipper tumor suppressor family member 3)
- B3GNT2 (UDP-GlcNAc:betaGal beta-1,3-N-acetylglucosaminyltransferase 2)
- ZNF532 (zinc finger protein 532)
- AKT2 (AKT serine/threonine kinase 2)
- NPFFR1 (neuropeptide FF receptor 1)
- RNF208 (ring finger protein 208)
- APLP1 (amyloid beta precursor like protein 1)
- LHPP (phospholysine phosphohistidine inorganic pyrophosphate phosphatase)
- CDK18 (cyclin dependent kinase 18)
- CNGB3 (cyclic nucleotide gated channel subunit beta 3)
- FBXO31 (F-box protein 31)
- STK16 (serine/threonine kinase 16)
- FSTL3 (follistatin like 3)
- FOXI1 (forkhead box I1)
- CLEC4E (C-type lectin domain family 4 member E)
- DEAF1 (DEAF1 transcription factor)
- KCNK12 (potassium two pore domain channel subfamily K member 12)
- BRINP2 (BMP/retinoic acid inducible neural specific 2)
- GEM (GTP binding protein overexpressed in skeletal muscle)
- SBNO2 (strawberry notch homolog 2)
- KRT15 (keratin 15)
- EDN1 (endothelin 1)
- UBTD1 (ubiquitin domain containing 1)
- OSMR (oncostatin M receptor)
- SLC7A2 (solute carrier family 7 member 2)
- NALF2 (NALCN channel auxiliary factor 2)
- ATAT1 (alpha tubulin acetyltransferase 1)
- RPL10L (ribosomal protein L10 like)
- NSUN6 (NOP2/Sun RNA methyltransferase 6)
- ZNF37BP (zinc finger protein 37B, pseudogene)
- ARHGEF17 (Rho guanine nucleotide exchange factor 17)
- PSG4 (pregnancy specific beta-1-glycoprotein 4)
- CBX8 (chromobox 8)
- H4C6 (H4 clustered histone 6)
- PTK6 (protein tyrosine kinase 6)
- FBXL6 (F-box and leucine rich repeat protein 6)
- PYHIN1 (pyrin and HIN domain family member 1)
- PDE12 (phosphodiesterase 12)
- SAA4 (serum amyloid A4, constitutive)
- NOTCH4 (notch receptor 4)
- OR2B6 (olfactory receptor family 2 subfamily B member 6)
- SERPINI1 (serpin family I member 1)
- ALPK1 (alpha kinase 1)
- ZNF446 (zinc finger protein 446)
- PORCN (porcupine O-acyltransferase)
- ZNF747 (zinc finger protein 747)
- MALL (mal, T cell differentiation protein like)
- SERPINB8 (serpin family B member 8)
- ZNF362 (zinc finger protein 362)
- CYP4F11 (cytochrome P450 family 4 subfamily F member 11)
- FOXN2 (forkhead box N2)
- DSCAM (DS cell adhesion molecule)
- ZBTB6 (zinc finger and BTB domain containing 6)
- CWC25 (CWC25 spliceosome associated protein)
- OAS3 (2'-5'-oligoadenylate synthetase 3)
- DHX35 (DEAH-box helicase 35)
- KLRG1 (killer cell lectin like receptor G1)
- GPR143 (G protein-coupled receptor 143)
- TENT5C (terminal nucleotidyltransferase 5C)
- PLAC1 (placenta associated 1)
- MAP3K2 (mitogen-activated protein kinase kinase kinase 2)
- IFI6 (interferon alpha inducible protein 6)
- ZNF329 (zinc finger protein 329)
- TM4SF4 (transmembrane 4 L six family member 4)
- B9D2 (B9 domain containing 2)
- DNAH17 (dynein axonemal heavy chain 17)
- CAMK1 (calcium/calmodulin dependent protein kinase I)
- DUSP13B (dual specificity phosphatase 13B)
- KCNN2 (potassium calcium-activated channel subfamily N member 2)
- IFNA17 (interferon alpha 17)
- CDON (cell adhesion associated, oncogene regulated)
